Organism: Homo sapiens
Source: Harmonizome dataset LINCS L1000 CMAP Signatures of Differentially Expressed Genes for Small Molecules
Set type: small molecule perturbation
Association: gene-small molecule associations by differential expression of gene following small molecule perturbation
Measurement: gene expression by L1000 assay

Increased expression (193):
1060P11.3, ABCC5, ABHD4, ACKR3, ADD3, ADGRF5, ADORA2B, AKAP12, AKR1B1, ALDH1A3, ALDH5A1, ALDOC, AMIGO2, ANOS1, APOC2, APOD, AREG, ARG2, ATF3, ATP10B, ATP5F1E, ATP6V0E1, AXL, BCHE, BSG,
BTG2, BTG3, CADM1, CAST, CCL18, CCN1, CCN2, CCND2, CD44, CD59, CD81, CD9, CDH11, CDH3, CDKN1A, CHN1, CLGN, CLIC5, COL11A1, COL13A1, COLEC12, COMP, COX6A1, COXFA4L2, CPE,
CPM, CSRP2, CSTA, CTSB, CTSK, CTSL, CTSS, CXADR, CXCR4, CYFIP2, CYP1A1, DDB2, DDX3Y, DHRS2, DKK3, DNAJC6, DUSP10, ECM1, EIF5A, EPAS1, EPHX1, ETS2, FEZ1, FOS, FOSB,
FOSL1, FST, GAA, GABARAPL1, GADD45A, GADD45B, GCLC, GM2A, GPX1, GPX3, GREM1, GRN, GSTM3, GSTP1, GUK1, GUSBP3, H1-2, HBEGF, HDAC9, HLA-B, HLA-C, HLA-DQA1, HLA-DQB1, HSD11B1, HSP90B1,
IER5, IFI6, IFITM1, IGFBP2, IGFBP3, IGFBP7, IRF6, IRS2, ISG15, ITGA3, KCNMA1, KLF4, LBH, LGALS1, LGMN, LIMCH1, LOC100272216, LRPAP1, MAOA, MCOLN1, MFAP5, MIR22HG, MLLT11, MS4A4A, MSLN,
MT1X, MYO1B, NPDC1, NPIPB3, NR4A2, NT5E, OPHN1, P4HA1, PALLD, PCCA, PCK1, PFKM, PIK3IP1, PLAU, PLD3, PMAIP1, PRAME, PRNP, PRSS21, PSMB9, PTCH1, PVALB, RAMP1, RBP1, RGS5,
RNASET2, RND3, RPS11, RPS4Y1, S100A2, S100A4, SAMD4A, SAT1, SCPEP1, SDC2, SERPINE2, SERPINF1, SERPINI1, SFN, SLC6A8, SPRY4, STAT1, STAT3, STC1, STOM, SULF1, TGFA, TIMP3, TKTL1, TMEM158,
TMEM45A, TMEM47, TP53I3, TP53TG1, TRIM22, TSPAN12, TSPAN3, TSPAN4, TSPAN7, TUBB2B, TXNIP, UQCR11, UQCRQ, VIM, WSB1, YPEL5, ZDHHC11, ZMAT3

Decreased expression (134):
ADNP, APEX1, ARID1A, ASPM, ATAD2, AURKA, B3GNT1, BARD1, BCL2, BRCA1, CA12, CA2, CCNA2, CCNB2, CCNE2, CCNF, CDC25A, CDCA4, CENPA, CENPF, CEP55, CHI3L1, CHI3L2, CPD, CREB1,
CX3CR1, DBF4, DCPH1, DEPTOR, DICER1, DKK1, DLGAP5, DLK1, DNAJB1, E2F8, ELANE, ELP1, FCER1A, FCGBP, FGB, FGG, FMO5, GABPB1, GATA3, GLOD4, GNE, GREB1, H2AX, HMGB2, HOXC6,
HPGD, HSPA8, IGF1R, IGKC, IMPA2, JADE2, JCHAIN, JMJD6, KIF11, KIF20A, LMNB1, LTF, MAPK6, MCM10, MELK, MKI67, MNDA, MREG, MSH6, MYB, MYBL1, MYC, NCAPG, NDC80, NET1,
NFYA, NOL11, NPY1R, NRIP1, NUP62, PARP2, PBK, PCM1, PDS5A, PDZK1, PLK1, PLK4, POLE2, POLR2I, PPBP, PRC1, PRIM1, PUF60, QKI, RFC3, RIOX1, S100A12, SCGB2A1, SERPINA1, SERPINA3,
SLC35A1, SMAD1, SMC3, SMC4, SORL1, SPC25, SPINK1, STC2, SUV39H1, TACSTD2, TAF15, TAF5, TBL1X, TCF7L2, TCN1, TFF1, TIMM9, TLR4, TMEM97, TMPO, TNFAIP6, TNS3, TOP2A, TPX2, TTK,
TUBB, UAP1, USP13, USP7, VANGL1, XBP1, XIST, ZNF146, ZNF217

Gene set: BRD-K21680192_mitoxantrone_MCF7_24_h_3.33_um
